# Leishmania amazonensis_mouse_dendritic cells (Bone marrow-derived )_GSE16644_microbe:262

Organism: Mus musculus
Source: Enrichr library Microbe Perturbations from GEO
Set type: genes differentially expressed after infection
Resource: http://www.ncbi.nlm.nih.gov/geo/

Up-regulated or higher (287):
1810044D09Rik, 2310030G06Rik, 2310035P21Rik, Gpr15lg, 4933430I17Rik, Jcad, A630081D01Rik, Aard, Acod1, Acp5, Adcy6, Adgrg3, Ahnak2, AI120166, Akr1c18, Aldh3a1, Ankrd37, Anxa3, Anxa4, Apobec1, Apoc2, Arc, Arg2, Armcx3, Atf3,
Atp6v0d2, Atp6v1a, Atp6v1c1, Atp6v1d, B3galnt1, Bex1, Nhsl3, Ca4, Cacnb3, Calcb, Calhm6, Ca13, Cblb, Ccl22, Ccl3, Ccl4, Ccl6, Ccn3, Ccr7, Cd200, Cd200r4, Cd22, Cd274, Cd28, Cd300lf,
Cd83, Cd93, Cdkn1c, Ceacam1, Ch25h, Chdh, Chil3, Cipc, Clec7a, Cndp2, Colec12, Cpa3, Cpne2, Ctsb, Ctsd, Ctsk, Cxcl16, Cxcr4, Arfgef3, Defa31, Dhx37, Dmrta2, Dnah2, Dnajc12, Dnmt3a,
Dpp7, Dtnbp1, E030016H06Rik, Eno2, Eno3, Epsti1, Ercc6, Eva1a, F10, F7, Fabp4, Fabp5, Fam89a, Fbxw22, Fcer1a, Flvcr2, Fnip2, Fos, Fstl1, Furin, Gadd45a, Gadd45g, Gcsam, Gga2, Gins3,
Glipr2, Il11ra3, GM19651, GM3601, Ncoa4-ps, Gm8096, Gmpr, Gnb4, Gng11, Gng12, Gng4, Gngt2, Gpcpd1, Gpnmb, Gpr137b, Gucd1, H2-Q6, H2-T24, Hal, Havcr1, H3c15, Hmox1, Hopx, Hoxa5, Hpse,
Icos, Ifrd1, Igf1, Igh-VJ558, Il12b, Il12rb2, Il1a, Il1rn, Inhba, Insl6, Insm1, Irf8, Kctd12b, Klra3, Lad1, Lap3, Laptm4b, Lgmn, Lhfpl2, Lima1, Lmbr1l, LOC100038947, Lonrf1, Lrp11, Ly75,
Mamdc2, Man2b2, Maoa, Map3k8, Mcf2l, Mertk, Mlkl, Mreg, Mt2, Mtmr7, Mucl1, Mvd, Mylip, Nabp1, Nampt, Naxe, Ndnf, Ndrg4, Ngp, Nipal1, Npc1, Npy, Ca2, Nrg1, Oit3,
Olfm4, Olr1, Optn, Padi2, Pbdc1, Pcgf5, Pcyt1a, Pdcd1lg2, Pdgfc, Pdzk1ip1, Penk, Perp, Pla2g4d, Plaur, Pld3, Plekhf1, Plpp3, Pmp22, Postn, Prickle2, Prnp, Ptger4, Ptgir, Rab15, Rab20,
Rab26, Rabgap1l, Rai14, Ralgds, Ramp3, Rbp4, Rell1, Renbp, Rerg, Rftn1, Rgcc, Rgs1, Rhoc, Rhov, Rilpl2, Ripk4, Rnase2a, Rnaseh2b, Rnaset2a, Rnh1, Rora, Rpl37, Rps16, Rps4l, Rragd,
S100a8, S100a9, Sat1, Scd1, Scin, Sdc1, Serpinb2, Sgk1, SIGLEC5, Sirpb1a, Sirt2, Slamf1, Slamf7, Slc17a5, Slc26a11, Slc27a3, Slc36a2, Slc39a2, Slc40a1, Slc6a12, Slc6a8, Slc7a11, Slc7a2, Slc8b1, Slpi,
Smpdl3a, Smurf1, Snrnp35, Snx24, Spdl1, Spic, Spr, Spsb4, Stat4, Stat5a, Strip2, Stx11, Suox, Tbc1d2, Tbc1d4, Tcaf2, Tceal9, Tecpr1, Tent5c, Tfec, Tff1, Tlr1, Tlr7, Tm4sf5, Tmem51,
Tmem86a, Tnfrsf11b, Tnfrsf9, Tnfsf4, Tspan13, Ttc39a, Vat1, Vwa5a, Wdr53, Zfand2a, Zmynd15, Zranb3

Down-regulated or lower (313):
Prkcq, Paqr4, Cd209e, 2610027H17Rik, Rasl2-9, Scn4b, En2, Cd209a, Nanos1, Cd207, Lrrk2, Itgb7, Ccl12, Higd1c, Fam43a, Lifr, Hs3st6, Nop16, Plxdc2, Ppbp, Tmem37, Ccnd1, Mfng, Prcp, Pfas,
Trib2, Chn2, Spaca9, Bex6, Rrad, 1700025G04Rik, Ndufa6, Mapk13, Klrb1f, Ifi211, Sectm1a, Hic1, 2900054C01Rik, Pdlim2, Pgm3, C130098B18Rik, Slc16a14, Ada, Loxl3, Nemp2, 2010004M13Rik, Mex3b, Galnt12, Frmd4b, Ppp1r1a,
Pacsin1, Ifi204, Nap1l2, Heg1, H2ac19, Cck, Smpdl3b, Klhl13, Gdpd5, Pdk2, Plekhg5, Crisp1, Vars1, Gpr155, S1pr4, Gpr34, Sult1a1, Ltb, Dok2, Igflr1, Rab39a, Tppp3, C1qc, Pdgfrb, Rtn4rl1,
4632427E13Rik, 4432414F05Rik, Ccdc85b, Fam78a, Cyp4f16, Ydjc, Aaas, Cntln, Fmnl3, Cadps, H2-Oa, Gimap1, Apol7c, Rasl12, Tnfsf13os, Bicra, Hibch, A130040M12Rik, Atp8b1, Pdlim7, Tspan2, Cxxc5, Ppfia4, Itga1, Zc3h12d,
Psph, Cd209d, Fezf2, Dctn1, Tmem231, Snx21, Oxld1, Rnf125, Cysltr1, Khk, Ptpro, Klhl42, Trit1, Gm19816, Tmem205, W91776, Nqo2, Adgrg5, Fbxl14, AW046287, 3830403N18Rik, Dpep3, Ccr6, Jdp2, Phlda1,
Elovl7, Tgfb3, Asgr2, Ppcs, Fahd2a, Adck5, Cxcl3, Mgl2, Ms4a6b, Klf7, Oas3, Asb2, Rtn1, Timeless, Slc46a3, Zfp862-ps, Tgtp1, Traf3ip3, Gm11772, Mfsd2a, Gna11, Slc14a1, Gbp8, Gpx7, Ppp1r14a,
Il1rl1, Vamp5, Grap, Epb41l3, Trem1, A130064L14RIK, Was, Ca5b, Slamf9, Dnph1, Tbc1d10c, Fstl4, 1810055G02Rik, Dcaf12, Srgap3, Dctpp1, Clec10a, Slc12a9, Pura, Fcgr1, Trp53i11, Nefh, Fyn, Plpp1, Tmem238,
Pilra, Ankrd50, LOC100505173, AI448984, Bpifc, Adora3, Immp2l, D530037H12Rik, Adra2a, Abcc4, E230008J23Rik, Tent5a, Dnajc25, Ak8, Klhl23, Ptpn22, Cand2, Cdc6, Map3k4, Gpr84, Rnase6, Haao, Cep131, Sesn3, C1qb,
Hdac9, Fgfr1, Snord47, Cass4, AI451458, Klf2, Rnf150, Susd3, Ccr5, Zcchc24, Dnal1, Nudt14, Septin3, Pgf, Gpr18, Fam149a, Mob3b, Spata13, Rasgrp4, Lacc1, Itpr1, Isg20, Ccdc107, Pram1, Ptf1a,
Kcne3, Cd209c, Wdr86, Ifitm3, Cd34, Rnf167, Gimap5, Trip6, Cd6, Zfand4, Tfrc, AI854517, Myc, D030029J20Rik, Tceanc2, Pilrb1, Gna15, Map2k4, Pstpip1, Rinl, Il1b, Pgm2l1, Dock4, Klhl14, Cyp2s1,
Nme4, C1qa, Mogs, Fgd2, Tnfsf8, Il1r2, Kif9, Top1mt, Klrb1b, Cd70, AI956758, Mafb, Cdh17, Esyt3, Dna2, Septin4, Baiap2, Adrb2, Lpcat4, Kmo, Gata3, Ninl, Aff3, Mndal, Igip,
Ky, Ffar2, H2-DMa, Carmil1, Emp2, Snord104, Ehf, Fgr, Dennd2c, D1Ertd448e, Smarca2, Ciita, LOC100505278, Ctnnd2, Hivep2, Zfp280c, Slco3a1, Lmo1, D2Ertd612e, Dgkh, Tpst1, Susd4, Ccl1, Zfp58, Gpr35,
F630007L15Rik, Pak1, Hhex, Ttc28, Bank1, Gng2, Nsmaf, B4galt4, Treml4, Cd72, Cracdl, Mef2c, Tnfsf9

Study: GSE16644
